Organism: Homo sapiens
Source: Enrichr library LINCS L1000 Chem Pert
Set type: genes differentially expressed after treatment with a drug or compound
Resource: https://clue.io/

Up-regulated or higher (98):
PCSK2, KTN1, NPAS2, BNIP3, DBP, CAD, KARS1, NPHS1, EPHX2, RELB, SUB1, NRG1, SMPD1, PHKA1, CNPY3, KERA, CPD, ITGB1BP1, YME1L1, TAPBPL, SASH3, DICER1, CPOX, ACD, ISG20L2,
BCLAF1, APOOL, CAST, MLEC, MARS1, MVB12B, IL16, GOLT1B, NCAPD2, ITIH4, KCNJ13, RNF167, DNMT1, FBXO24, ITGA4, ZNF10, NPRL3, TIMP3, MAP7D3, CEP76, AOX1, GTPBP8, CDK7, SOS2, NRIP3,
AKAP13, TBX10, LMO4, NPM1, LSM14A, RNF19B, NPL, DUSP7, RPAIN, MTMR4, H2BC8, CPNE6, ATN1, ALDH1L1, PRDM16, SNX11, NAV2, SFRP1, KLHL26, IGHMBP2, FGFR4, ATP6V0A1, P2RY13, MOG, ZNF33B,
ITCH, NRXN2, DPT, CDH3, KCNJ5, FSD1, PRR16, RREB1, TCP11L1, IGHM, WSB1, BICD2, TAF6, MPP3, IER3, BRD3OS, ADRA1A, ARMH3, NPHS2, REEP4, GMFB, KIR3DL1, DNM1L

Down-regulated or lower (51):
- ADCY2 (adenylate cyclase 2)
- AIF1 (allograft inflammatory factor 1)
- ARHGAP35 (Rho GTPase activating protein 35)
- ARID1A (AT-rich interaction domain 1A)
- ATP2B1 (ATPase plasma membrane Ca2+ transporting 1)
- ATP6V0C (ATPase H+ transporting V0 subunit c)
- AURKA (aurora kinase A)
- CACNB1 (calcium voltage-gated channel auxiliary subunit beta 1)
- CASP10 (caspase 10)
- CCL19 (C-C motif chemokine ligand 19)
- CD69 (CD69 molecule)
- CDX4 (caudal type homeobox 4)
- CENPS (centromere protein S)
- CLDN7 (claudin 7)
- CPNE6 (copine 6)
- CPSF1 (cleavage and polyadenylation specific factor 1)
- CXCL13 (C-X-C motif chemokine ligand 13)
- DCTN5 (dynactin subunit 5)
- DNAJB5 (DnaJ heat shock protein family (Hsp40) member B5)
- DSP (desmoplakin)
- E2F4 (E2F transcription factor 4)
- EDEM2 (ER degradation enhancing alpha-mannosidase like protein 2)
- EHD1 (EH domain containing 1)
- ELK4 (ETS transcription factor ELK4)
- ESRRA (estrogen related receptor alpha)
- EVA1B (eva-1 homolog B)
- FCMR (Fc mu receptor)
- FGFR2 (fibroblast growth factor receptor 2)
- FOXG1 (forkhead box G1)
- GNA15 (G protein subunit alpha 15)
- GOLGB1 (golgin B1)
- H4C4 (H4 clustered histone 4)
- HADHB (hydroxyacyl-CoA dehydrogenase trifunctional multienzyme complex subunit beta)
- HMG20B (high mobility group 20B)
- HMGCS1 (3-hydroxy-3-methylglutaryl-CoA synthase 1)
- IARS2 (isoleucyl-tRNA synthetase 2, mitochondrial)
- KCTD14 (potassium channel tetramerization domain containing 14)
- KDELR2 (KDEL endoplasmic reticulum protein retention receptor 2)
- L1TD1 (LINE1 type transposase domain containing 1)
- NR3C1 (nuclear receptor subfamily 3 group C member 1)
- NR3C2 (nuclear receptor subfamily 3 group C member 2)
- NTRK2 (neurotrophic receptor tyrosine kinase 2)
- NXT1 (nuclear transport factor 2 like export factor 1)
- PGRMC1 (progesterone receptor membrane component 1)
- PIN1P1 (peptidylprolyl cis/trans isomerase, NIMA-interacting 1 pseudogene 1)
- PRKACA (protein kinase cAMP-activated catalytic subunit alpha)
- RNH1 (ribonuclease/angiogenin inhibitor 1)
- SRCAP (Snf2 related CREBBP activator protein)
- TMA16 (translation machinery associated 16 homolog)
- ZNF821 (zinc finger protein 821)
- ZNF83 (zinc finger protein 83)

Gene list: CPC001 HCC515 24H-dnqx disodium salt-10.0
